RORC KO MOUSE GSE27241 CREEDSID GENE 1686 DOWN
Mus musculus (genes given as human orthologs), ChEA3 benchmark signatures

Content: genes that go down after a single transcription factor is knocked out, knocked down or overexpressed (GEO study)

Genes (330):
ADA, ADH4, AFG2B, ALDH1L2, ALG6, ALKBH2, ANGPTL6, ANKLE1, ANLN, ARHGAP11A, ARHGAP19, ARHGAP33, ARHGEF39, ARMCX6, ASF1B, ASNS, ASPM, ATF5, ATP10D, ATR, AURKA, AURKB, AVPI1, BIRC5, BLM,
BORA, BRCA2, BRIP1, BUB1, BUB1B, CAD, CCDC63, CCDC77, CCNA2, CCNB1, CCNB2, CCNE2, CCNF, CCNK, CCR6, CCSAP, CDC20, CDC25B, CDC25C, CDC45, CDC6, CDCA2, CDCA5, CDCA7, CDCA8,
CDK1, CDKN3, CDR2, CENPA, CENPE, CENPF, CENPH, CENPI, CENPK, CENPL, CENPN, CENPP, CENPQ, CEP152, CEP192, CEP290, CEP43, CEP44, CEP55, CEP57, CEP70, CEP72, CEP89, CHAC1, CIT,
CKAP2, CKAP2L, CKS1B, CLDN12, CLSPN, CNTROB, CPD, CSF2, CTH, CTPS1, CWF19L2, CYB5R1, DARS2, DBP, DCTD, DEPDC1, DEPDC1B, DGAT1, DISP1, DLGAP5, DOCK10, DSCC1, DTL, DYNLT2B, E2F7,
ECT2, ENPP1, EPRS1, ERCC6L, ESCO2, ESPL1, FAM110A, FAM111A, FAM171B, FBXO5, FES, FOXM1, FURIN, G2E3, GAP43, GAS2L3, GCNT2, GEN1, GGA2, GINS2, GMNN, GPSM2, GPT2, H2AX, H2BC21,
H3C2, H4C3, HASPIN, HAUS1, HAUS4, HAUS5, HAUS6, HDAC7, HELLS, HIRIP3, HIVEP1, HJURP, HMGB3, HMGN5, HMMR, HS6ST1, HSPA1A, HSPA1B, HSPB6, HYPK, IARS1, IFRD1, IFT172, IFT56, IL17A,
IL22, INCENP, INSL5, IQGAP3, IYD, KCNK6, KDELR3, KIF11, KIF18A, KIF18B, KIF20A, KIF22, KIF23, KIF2C, KIF4A, KNL1, KNSTRN, KNTC1, KPNA2, KRT18, LAD1, LARS1, LIG1, LIPG, LIX1L,
LONRF3, LPAR6, LRATD2, LRR1, LSM5, LTB4R, LUM, LYAR, MAD2L1, MARS1, MARVELD1, MCM5, MCM8, MELK, MEX3B, MKI67, MMP11, MMS22L, MND1, MRPS28, MTBP, MTFR2, MTHFD2, MYB, MYBL2,
NARS1, NCAPD2, NCAPG, NCAPG2, NCAPH, NDC1, NDC80, NDUFAF6, NEBL, NEIL3, NEK2, NEMP1, NEURL1B, NOP58, NT5DC2, NUF2, NUP43, NUPR1, NXT2, OIP5, OXCT1, PALB2, PAQR8, PARN, PARPBP,
PASK, PBK, PCK2, PDE6D, PDLIM4, PER1, PEX26, PHGDH, PIF1, PIMREG, PKD1, PKIB, PLK1, PLK4, PLXND1, POC1A, POLD1, POLE, POLE2, PPP1R14C, PRC1, PRIM1, PRR11, PSAT1, PSMC3IP,
PSPH, PTBP2, PYCR1, QRSL1, RACGAP1, RAD51, RAD51AP1, RASGEF1B, RASL11B, RBP1, REEP4, REXO4, RFC4, RNU7-1, RPP40, RRM2, RRP12, S1PR3, SACK1D, SAPCD2, SEC24D, SELENOM, SERPINC1, SGF29, SGO1,
SGO2, SHCBP1, SHMT2, SKA2, SKA3, SLC15A3, SLC35D3, SLC3A2, SLC7A5, SLC9A5, SMC2, SMC4, SPAG5, SPC24, SPDL1, STARD8, STIL, STMN1, STX11, SUSD2, SUV39H1, TACC3, TARS1, TBC1D31, TCEAL8,
TEX30, TFB1M, TIMELESS, TK1, TMEM14C, TMEM218, TNFAIP1, TNFRSF25, TNK2, TNNT1, TPX2, TRIB3, TRIP13, TTF2, TTK, TUBG1, UBE2C, UBE2T, UFL1, UHRF1, VARS1, VAX2, VDR, WDR90, XYLT2,
YARS2, ZBTB41, ZGRF1, ZRANB3, ZWILCH
